Aprepitant_SW 1271
Homo sapiens, Harmonizome dataset Tahoe Therapeutics Tahoe 100M Perturbation Atlas

Aprepitant perturbation in SW 1271 cell line (Tahoe Therapeutics)

Set type: drug perturbation
Association: gene-drug perturbation associations by differential expression of gene following drug perturbation
Measurement: gene expression by RNA-seq

Increased expression (100):
FMNL2, GOLGA4, PTMA, SLC2A3, DSCAM, MACF1, UACA, NUFIP2, CHD1, EEF2, DGKD, SREK1, ITCH, TAS2R14, DERA, HILPDA, HNRNPA2B1, EIF1, PPP6R3, IGF2BP3, TRPC4AP, AGAP1, PRKCE, UBP1, SS18,
TMEM41B, JMJD1C, CAPRIN2, NEDD4, CNOT2, PALM2AKAP2, MRE11, OSMR, PRKAR1A, GLS2, BAZ2A, AKAP13, UBE2K, ARHGEF12, UBR5, LRCH3, SCD, ATP13A3, NFAT5, USP53, P4HA1, WAC, TM9SF2, WDR43, GAPVD1,
RPL37, ATG7, MAP3K2, MCTP1, NAA35, KLC1, RBM39, ANKRD36, IRAK2, RAPGEF6, TNIP1, GGNBP2, GNPDA1, PEAK1, SQSTM1, PTPN1, CAND1, SOS1, RBM25, SFXN1, SPTAN1, YLPM1, ARHGAP5, PHC3, N4BP2L2,
YWHAE, GFPT1, ENO2, MYO9B, BABAM2, RSRC2, ANKRD17, EP400, CASC3, ERC2, SAR1B, RPS3, ECPAS, TENT2, WNK1, ADAM10, SETD2, XPO1, EPB41L2, VMP1, STAT1, CPAP, CWF19L2, PARD3, NAP1L1

Decreased expression (100):
GAPDH TMSB10 HSP90AA1 LDHA IER3 RPLP1 VIM GNAQ PNRC1 MT2A CENPF TMBIM6 LGALS1 HSP90B1 AP3B1 FMN1 MYO9A TOP2A AHNAK ASPM SMYD3 POTEF KIAA1328 NUCKS1 RPL37A
TUBB4B FNBP1 UBE2D3 NFE2L2 RUNX1 MKI67 MARCKS LOC112694756 DOCK5 RORA SERPINE2 CALM1 APOLD1 KIF5B ARL6IP1 TUBA1B TAOK1 PITPNC1 RPL12 DENND1A KIF4A PDE8A TXNRD1 DOCK3 SLC38A2
ACTN4 TPX2 CALU ZC3H12C S100A10 ISG15 MORF4L1 HMGA2 CTDSPL SRSF11 SAP30BP P4HB BZW1 CAPZA2 SGO2 FTH1 SMAD3 PRKN TRIO CAV1 S100A9 SRGAP1 IFIT2 PRC1 EZR
RNF111 PDE10A TPI1 CXCL8 PARD3B ZFHX3 STAG2 CAVIN1 RPL36 ITGA6 PARP14 ALCAM EFNA5 MECP2 RPS19 SCAPER TPM4 RAB21 CLINT1 AURKA BBS9 KPNB1 ATG12 HLA-C ATF7IP
